Organism: Homo sapiens
Source: Enrichr library LINCS L1000 Chem Pert
Set type: genes differentially expressed after treatment with a drug or compound
Resource: https://clue.io/

Up-regulated or higher (156):
NREP, CADM4, C11orf71, CDS2, CLDN15, GULP1, DCLK1, ARID1A, GTF2H3, ATP6V0E1, APBB2, HLA-C, ZNF451, C1QL1, CCR3, GADD45A, NRSN2, VWA7, CCDC144A, ZNF593, DAPK1, TRIM2, HERC6, NOTCH1, POGLUT2,
GNAQ, DNAH3, CORO1A, CCNA1, KIR3DL1, STK10, CRH, ZNF586, PLS1, BEST2, TIMELESS, CREBL2, KIT, HSPA1L, FHOD3, CYP51A1, DECR2, RELB, ACOX1, GALR2, IKBKB, MAP3K4, ARHGAP28, HMOX2, EPOR,
CPNE6, TAF7L, ALAS1, MIA2, DMAC2, DTX2, CSF2RA, CD1B, CDO1, CACNA1F, GPD2, CA12, GNAI3, CPN2, DRD1, AKAP10, CCND2, ANKRA2, CCKBR, TAF9B, DGCR8, ENSA, EDEM3, HTR5A, IGHM,
AIMP1, AKAP1, APBA1, ARL4C, BFSP2, ATF5, ARHGDIA, ISOC1, FSHB, CRISP1, IFNGR1, EMG1, CCDC59, ARIH1, NSG2, ANGPTL4, COCH, TEDC2, CASQ2, C1orf35, AOC3, CACNA1D, SDHAF3, C3orf36, ANXA2,
AKR1C3, FAM182B, BAP1, H2AX, SLC14A2, ABR, CAT, IMP4, COL18A1, ATXN2L, ACAA2, CEP68, CEP72, MLLT11, ADH5, CELSR3, HSPH1, PRCP, ALDH7A1, GHR, DNMT3L, GABBR1, TJP1, ADAM20, GALC,
CLU, CD200, ITFG1, AIRIM, ETV2, CACYBP, FBXO24, BIRC2, AR, FZD7, MICOS10P1, DNASE1L3, PAX8, DST, TCF12, KYAT3, PROS1, PTPRF, BAX, DCPS, CA6, ALDH18A1, CTBP1, BMP10, CD3E,
DHRS12, APOE, PAGR1, TEF, DMWD, NEU2

Down-regulated or lower (96):
DNAJC4, DPH5, CISD1, ATP9A, GOLPH3, CD6, CTRB2, ZNF232, CROCC, CSPG5, CLN3, NOS3, DAXX, ASGR1, DMAC2L, CDK5RAP3, PSMD10, AURKA, FAM149B1, CD247, ASMT, KHDC4, MST1R, JMJD6, FBXO28,
NRP2, MYO1F, GPR137, CDX1, DNM1, CUL9, LILRB3, DEGS1, DSP, GUF1, PCM1, KRT4, COL6A1, TUBB6, HFE, TSPAN6, PUM2, AASDHPPT, CD44, NUSAP1, IFNA2, RECK, PDLIM2, TMCO1, NIPSNAP1,
BBS7, GNG11, ARID4B, RFX5, VPS26C, DCLK2, ATP2A3, EIF4A1, SMNDC1, CDKN1C, CASP3, CEP57, ARHGAP25, IL16, METRN, BBS4, OR7C1, TRIO, ALX3, SH3BP5, CCDC81, STAT5B, FOXG1, MAPKAPK2, COA1,
PRR15L, CADM4, HILPDA, DIPK2B, FGFR2, BLZF1, MNAT1, JPT2, CNN3, APOBEC3G, ELAVL1, BAHCC1, HIP1R, DBP, ADM, EML3, BECN1, ACTR2, GAL, TEX264, EXOSC4

Gene list: CPC013 HT29 6H-BRD-K68202742 (trichostatin a)-10.0
